# Antibodies Convert Trafficking Microglia-Like GSE107006 1

Organism: Homo sapiens
Source: Enrichr library RNAseq Automatic GEO Signatures Human
Set type: genes differentially expressed between conditions of a GEO RNA-seq study

Up-regulated or higher (250):
NDFIP2, APOC1, QPCT, HDC, SLC31A1, S100B, LAX1, SAMSN1, FNIP2, CAVIN2, TTC39B, GDF11, FCER1A, FTL, SLC11A2, RHEX, MYO1C, TMBIM1, GAL, KIT, A2M, SLFN5, CAVIN1, CD74, MREG,
CTSS, HEXB, GNS, CD68, NCEH1, SLAMF7, GATA2, ACE, MMP12, ADCYAP1, ENPP3, CD276, SCARB2, LIF, SFXN3, ITGB1, LAPTM5, APOE, CES1, ARRDC4, GM2A, HAVCR2, EPB41L1, GLUL, CKAP4,
MS4A4A, DTX4, ALDH1A1, FUCA1, CALB2, SEPTIN8, LGMN, CPM, BTK, SPP1, LIPA, ALS2, PTGS1, STXBP6, EOGT, SPARC, LTA4H, EEF1A1P11, PLXNC1, ST3GAL4, ARHGEF12, TNS1, ZMAT3, CD163, GNPTAB,
MITF, CD84, CHI3L1, SH3PXD2A, FERMT2, TRPV2, BACE2, CIRSR, GPR34, CD52, SEMA7A, PHTF2, HS6ST1, DBI, MMP14, LHFPL2, SGTB, HS3ST2, PRNP, COL6A2, LGALS3, TGM2, CD9, MYOF, FCHO2,
CTSB, ADGRE2, CLU, VIM, CCL2, TMEM273, CSTB, LMO4, SCD, PAG1, LRCH1, PALM2AKAP2, DCBLD2, MMP9, GPNMB, HPGD, MSMO1, CTTNBP2, ATP1B1, BCL2A1, TNS3, GCSAML, RAB27B, C1QA, SNX10,
HLA-DRA, PSAP, TPSB2, VWA5A, CMA1, DAB2, CHIT1, LCP2, ACO1, FDX1, ANXA2, CPPED1, PRKX, RAPGEF2, COL6A1, CTSH, MGLL, PRXL2B, PLXDC2, CD44, ABCC4, AHR, GPR85, IDS, C21orf91,
TAL1, PROS1, SLC45A3, CAPG, JAKMIP2, GALC, STXBP5, PEPD, CSF1, LITAF, SIGLEC17P, FTH1, MYO1D, CAST, CDK15, EMILIN1, NFATC3, PRXL2A, CYP27A1, EXT1, TANC1, KCNQ1, PTGDR2, KRT1, HLA-DRB4,
TESPA1, HLA-DQA1, MSR1, S100A10, SH3GLB1, DENND1B, SIGLEC6, NHSL3, CPA3, FMNL3, SUSD1, ESYT1, SLAMF8, HLA-DQB1, ARID5B, MS4A2, ACP5, SPINT1, SDC2, GRAP2, MFSD6, HLA-DQA2, LPL, GPRC5C, CTSD,
SOCS2, ARHGEF6, GALNT6, OPTN, EPAS1, NYNRIN, ASAH1, ALOX5AP, BHLHE40, CTSZ, ITGA2B, IL9R, ITGAX, PTGER3, ITGAM, FMN1, PIK3R6, KRT19, IL33R, BCL2L1, APLP2, ACOT2, LPXN, TFRC, HLA-DPB1,
RP11-382A20.3, AKAP12, SLC18A2, S100A6, HPGDS, NPC1, IL10RA, SGPP1, ITGA3, NRP2, BMP2K, CSF2RB, LAT, SLC8A3, ACSL4, TPSD1, ECM1, SLC15A3, HLA-DPA1, C5AR1, TMEM154, BCAT1, SYTL3, ADCY3, CTSL

Down-regulated or lower (250):
ACP3, ACSM3, ADA, ADAM15, ADGRG3, AIF1, AK2, ANKRD13D, ANXA3, APAF1, APMAP, APP, ARID3A, ATAD3B, ATP8A1, AZU1, B4GALT5, BAHCC1, BAZ1A, BEX1, BPI, BST1, C19orf48P, C1QBP, CAD,
CALR, CAMKK2, CAPN3, CAT, CD24, CD93, CDC25A, CDCA7, CEACAM1, CEACAM6, CEACAM8, CEBPD, CFD, CLEC10A, CLEC11A, CLEC5A, CORO1A, CPNE2, CRELD2, CSF3R, CST7, CSTA, CTPS1, DDX11, DDX39A,
DEFA3, DENND3, DGKZ, DHFR, DNMT1, DUT, EEF1B2, EIF5A, ELANE, EMB, ENO1, ENTPD7, EPX, ERLIN1, F13A1, FAM107B, FARSA, FBL, FCN1, FKBP4, FPR2, FUS, FUT4, GAPDH, GART,
GCA, GFI1, GOLM1, GPI, GRAMD1B, GRK2, GSTP1, HDGF, HGF, HMGN2, HNRNPA1, HP, HRH2, HSPD1, HYOU1, ICAM3, IGF1R, IGF2BP3, IGFBP2, IGFBP7, IL6R, IMPDH2, ING5, IPCEF1, JAG1,
KBTBD11, LAPTM4B, LBR, LILRA2, LIN7A, LMNB1, LRPAP1, LRRC75A, LTF, LYZ, MACROH2A1, MCEMP1, MCM2, MCM3, MCM4, MCM5, MCM6, MCM7, MEF2C, MGAM, MLKL, MNDA, MPO, MS4A3, MSRB1,
MTHFD1L, MXD1, MYB, MYC, NAIP, NASP, NCBP3, NFE2, NHP2, NKG7, NME1, NOLC1, NOP56, NPM1, NUCB2, NUCLEOLIN, ODC1, ORC6, P2RY2, P2RY8, P4HB, PABPN1, PADI4, PAICS, PBX2,
PDIA5, PFAS, PLAC8, PM20D2, POLD1, POLE, POLQ, PRAM1, PRTN3, PSTPIP1, PXK, RAB27A, RAB44, RANBP1, RASGRP2, RAVER2, RETN, RGL4, RNASE2, RNASE3, RNF24, RPL10, RPL10A, RPL18A, RPL22,
RPL27, RPL27A, RPL3, RPL30, RPL31, RPL35, RPL36, RPL36A, RPL37, RPL37A, RPL7, RPL7A, RPL8, RPL9P8, RPLP0, RPLP1, RPLP2, RPS12, RPS13, RPS14, RPS16, RPS17, RPS18, RPS19, RPS2,
RPS21, RPS23, RPS25, RPS2P5, RPS3, RPS4Y1, RPS5, RPS6, RPS8, RUVBL2, S100A12, S100A8, S100A9, S100P, SERPINB1, SERPINB10, SLC22A15, SLC25A37, SLC40A1, SLC75A1, SLCO4C1, SORL1, SPTBN1, SRGN, SRPK1,
SSR4, STAB1, STEAP4, SVIL, SYNGR1, SYTL1, TENT5A, TESC, THBS1, TK1, TKT, TLR2, TMEM170B, TNFRSF1A, TRGC1, TRGC2, TRIM28, TSPOAP1, TTN, TUBA4A, TYMS, UBA52, UGCG, VCAN, ZFP36L2

Study: GSE107006
